# BRD-K24496482_SB590885_BT20_3_h_3.33_um

Organism: Homo sapiens
Source: Harmonizome dataset LINCS L1000 CMAP Signatures of Differentially Expressed Genes for Small Molecules
Set type: small molecule perturbation
Association: gene-small molecule associations by differential expression of gene following small molecule perturbation
Measurement: gene expression by L1000 assay

Increased expression (27):
SOX9, RNASET2, GULP1, ZIC1, COL4A5, KLF4, PNMA8A, DLK1, SERPINA3, NAV3, GREB1, RARRES1, KLF10, CXCL8, IER3, MCL1, TRIL, EGR3, PSPH, EGR1, SRPX, F2RL1, STEAP1, PIP, CHL1,
MUC5B, FCGBP

Decreased expression (16):
SPP1, CEACAM6, JCHAIN, PGAM1, MMP9, ENPP2, TNS3, PKM, VCAM1, PLIN2, ECM1, SMAD7, DNM1L, COL11A1, 1060P11.3, DACH1
